Gene set: CPC006 RKO 6H-tw 37-10.0
Species: Homo sapiens
Database: Enrichr library LINCS L1000 Chem Pert
Set type: genes differentially expressed after treatment with a drug or compound
Resource: https://clue.io/

Up-regulated or higher (95):
- AAK1 (AP2 associated kinase 1)
- ACTG1 (actin gamma 1)
- ADAM28 (ADAM metallopeptidase domain 28)
- ADH5 (alcohol dehydrogenase 5 (class III), chi polypeptide)
- ADPRH (ADP-ribosylarginine hydrolase)
- AGL (amylo-alpha-1,6-glucosidase and 4-alpha-glucanotransferase)
- AGPAT1 (1-acylglycerol-3-phosphate O-acyltransferase 1)
- AHSA1 (activator of HSP90 ATPase activity 1)
- ALMS1 (ALMS1 centrosome and basal body associated protein)
- ANKRD26 (ankyrin repeat domain 26)
- APC2 (APC regulator of Wnt signaling pathway 2)
- APOBR (apolipoprotein B receptor)
- APOC4 (apolipoprotein C4)
- AQP1 (aquaporin 1 (Colton blood group))
- ARID1A (AT-rich interaction domain 1A)
- ARL6IP1 (ARL6 interacting reticulophagy regulator 1)
- ASGR2 (asialoglycoprotein receptor 2)
- ATG12 (autophagy related 12)
- ATG9A (autophagy related 9A)
- ATP5MG (ATP synthase membrane subunit g)
- AURKA (aurora kinase A)
- BAD (BCL2 associated agonist of cell death)
- BIRC2 (baculoviral IAP repeat containing 2)
- BMP7 (bone morphogenetic protein 7)
- BSPRY (B-box and SPRY domain containing)
- CALM1 (calmodulin 1)
- CAT (catalase)
- CCDC33 (coiled-coil domain containing 33)
- CCHCR1 (coiled-coil alpha-helical rod protein 1)
- CCND3 (cyclin D3)
- CD163 (CD163 molecule)
- CDC14B (cell division cycle 14B)
- CDK10 (cyclin dependent kinase 10)
- CEP83 (centrosomal protein 83)
- CORO1A (coronin 1A)
- CPNE6 (copine 6)
- CRADD (CARD and death domain containing adaptor protein)
- CRAT (carnitine O-acetyltransferase)
- CREB3L1 (cAMP responsive element binding protein 3 like 1)
- CREBL2 (cAMP responsive element binding protein like 2)
- DCAF11 (DDB1 and CUL4 associated factor 11)
- DHRS2 (dehydrogenase/reductase 2)
- DICER1 (dicer 1, ribonuclease III)
- DNAI2 (dynein axonemal intermediate chain 2)
- DNTTIP2 (deoxynucleotidyltransferase terminal interacting protein 2)
- ECEL1 (endothelin converting enzyme like 1)
- EIF1AX (eukaryotic translation initiation factor 1A X-linked)
- EIF4B (eukaryotic translation initiation factor 4B)
- EPHA3 (EPH receptor A3)
- FAIM (Fas apoptotic inhibitory molecule)
- FAM13B (family with sequence similarity 13 member B)
- FBXL12 (F-box and leucine rich repeat protein 12)
- FLAD1 (flavin adenine dinucleotide synthetase 1)
- FPGS (folylpolyglutamate synthase)
- GAR1 (GAR1 ribonucleoprotein)
- GHR (growth hormone receptor)
- GNAI2 (G protein subunit alpha i2)
- GPAA1 (glycosylphosphatidylinositol anchor attachment 1)
- GRTP1 (growth hormone regulated TBC protein 1)
- GTF2H3 (general transcription factor IIH subunit 3)
- HADHB (hydroxyacyl-CoA dehydrogenase trifunctional multienzyme complex subunit beta)
- HCRTR2 (hypocretin receptor 2)
- HEY1 (hes related family bHLH transcription factor with YRPW motif 1)
- HLF (HLF transcription factor, PAR bZIP family member)
- HLTF (helicase like transcription factor)
- HSPH1 (heat shock protein family H (Hsp110) member 1)
- IFNA2 (interferon alpha 2)
- IGFBP3 (insulin like growth factor binding protein 3)
- IQGAP1 (IQ motif containing GTPase activating protein 1)
- ITGA8 (integrin subunit alpha 8)
- ITSN1 (intersectin 1)
- MAP2K2 (mitogen-activated protein kinase kinase 2)
- MBNL1 (muscleblind like splicing regulator 1)
- MPC2 (mitochondrial pyruvate carrier 2)
- NALF2 (NALCN channel auxiliary factor 2)
- NPY (neuropeptide Y)
- NXT1 (nuclear transport factor 2 like export factor 1)
- OPCML (opioid binding protein/cell adhesion molecule like)
- PAIP1 (poly(A) binding protein interacting protein 1)
- PLXND1 (plexin D1)
- PPP1R7 (protein phosphatase 1 regulatory subunit 7)
- PUS7L (pseudouridine synthase 7 like)
- RAP1GAP (RAP1 GTPase activating protein)
- RHOV (ras homolog family member V)
- SDHB (succinate dehydrogenase complex iron sulfur subunit B)
- SGF29 (SAGA complex associated factor 29)
- STX1A (syntaxin 1A)
- TBKBP1 (TBK1 binding protein 1)
- TLCD3A (TLC domain containing 3A)
- ZNF287 (zinc finger protein 287)
- ZNF586 (zinc finger protein 586)
- ZSWIM1 (zinc finger SWIM-type containing 1)
- ZWINT (ZW10 interacting kinetochore protein)
- ZXDB (zinc finger X-linked duplicated B)
- ZXDC (ZXD family zinc finger C)

Down-regulated or lower (98):
- KCNK5 (potassium two pore domain channel subfamily K member 5)
- RINT1 (RAD50 interactor 1)
- DCAF8 (DDB1 and CUL4 associated factor 8)
- AP3D1 (adaptor related protein complex 3 subunit delta 1)
- IVD (isovaleryl-CoA dehydrogenase)
- IL12A (interleukin 12A)
- IGHM (immunoglobulin heavy constant mu)
- BTN3A3 (butyrophilin subfamily 3 member A3)
- NOX1 (NADPH oxidase 1)
- ANK2 (ankyrin 2)
- ASAP2 (ArfGAP with SH3 domain, ankyrin repeat and PH domain 2)
- SERPINA6 (serpin family A member 6)
- CEMIP2 (cell migration inducing hyaluronidase 2)
- DHRS9 (dehydrogenase/reductase 9)
- ZZZ3 (zinc finger ZZ-type containing 3)
- PTPN22 (protein tyrosine phosphatase non-receptor type 22)
- LPGAT1 (lysophosphatidylglycerol acyltransferase 1)
- BTF3P11 (basic transcription factor 3 pseudogene 11)
- ZNHIT1 (zinc finger HIT-type containing 1)
- POLR1HASP (POLR1H antisense, pseudogene)
- TSKU (tsukushi, small leucine rich proteoglycan)
- ATP1B1 (ATPase Na+/K+ transporting subunit beta 1)
- GJD2 (gap junction protein delta 2)
- DPYSL3 (dihydropyrimidinase like 3)
- ABCF2 (ATP binding cassette subfamily F member 2)
- TBPL1 (TATA-box binding protein like 1)
- ZP2 (zona pellucida glycoprotein 2)
- ZYX (zyxin)
- COL4A3 (collagen type IV alpha 3 chain)
- PMS2P1 (PMS1 homolog 2, mismatch repair system component pseudogene 1)
- ZNF84 (zinc finger protein 84)
- ECPAS (Ecm29 proteasome adaptor and scaffold)
- HES1 (hes family bHLH transcription factor 1)
- TIMM9 (translocase of inner mitochondrial membrane 9)
- ZKSCAN4 (zinc finger with KRAB and SCAN domains 4)
- PRNP (prion protein (Kanno blood group))
- LSR (lipolysis stimulated lipoprotein receptor)
- LSM14A (LSM14A mRNA processing body assembly factor)
- SEC23A (SEC23 homolog A, COPII component)
- NRG1 (neuregulin 1)
- FAM120A (family with sequence similarity 120 member A)
- ZPBP (zona pellucida binding protein)
- ASRGL1 (asparaginase and isoaspartyl peptidase 1)
- RTN3 (reticulon 3)
- TM9SF1 (transmembrane 9 superfamily member 1)
- ZNF93 (zinc finger protein 93)
- SART1 (spliceosome associated factor 1, recruiter of U4/U6.U5 tri-snRNP)
- EIF3M (eukaryotic translation initiation factor 3 subunit M)
- KIF22 (kinesin family member 22)
- GNAT1 (G protein subunit alpha transducin 1)
- KLHL22 (kelch like family member 22)
- GRM4 (glutamate metabotropic receptor 4)
- COPS7B (COP9 signalosome subunit 7B)
- NRP1 (neuropilin 1)
- CEBPB (CCAAT enhancer binding protein beta)
- ADAM17 (ADAM metallopeptidase domain 17)
- ULK2 (unc-51 like autophagy activating kinase 2)
- CHM (CHM Rab escort protein)
- IGFBP1 (insulin like growth factor binding protein 1)
- ASAH1 (N-acylsphingosine amidohydrolase 1)
- PTPN6 (protein tyrosine phosphatase non-receptor type 6)
- NSUN6 (NOP2/Sun RNA methyltransferase 6)
- KIF17 (kinesin family member 17)
- CES2 (carboxylesterase 2)
- EFHD1 (EF-hand domain family member D1)
- SLC27A3 (solute carrier family 27 member 3)
- RGS10 (regulator of G protein signaling 10)
- IGFALS (insulin like growth factor binding protein acid labile subunit)
- TAFAZZIN (tafazzin, phospholipid-lysophospholipid transacylase)
- PPIA (peptidylprolyl isomerase A)
- MLX (MAX dimerization protein MLX)
- BIRC3 (baculoviral IAP repeat containing 3)
- ADCY2 (adenylate cyclase 2)
- PPFIBP2 (PPFIB scaffold protein 2)
- CNTNAP2 (contactin associated protein 2)
- ASS1 (argininosuccinate synthase 1)
- ZSCAN16 (zinc finger and SCAN domain containing 16)
- PCDHA10 (protocadherin alpha 10)
- LGR5 (leucine rich repeat containing G protein-coupled receptor 5)
- MTCL1 (microtubule crosslinking factor 1)
- COPS8 (COP9 signalosome subunit 8)
- PTPN21 (protein tyrosine phosphatase non-receptor type 21)
- ACAA2 (acetyl-CoA acyltransferase 2)
- ZNF132 (zinc finger protein 132)
- TOX4 (TOX high mobility group box family member 4)
- ATP6V0A4 (ATPase H+ transporting V0 subunit a4)
- TM4SF1 (transmembrane 4 L six family member 1)
- COPZ1 (coat protein complex I subunit zeta 1)
- ZZEF1 (zinc finger ZZ-type and EF-hand domain containing 1)
- KIF25 (kinesin family member 25)
- DNM1L (dynamin 1L)
- ZNF839 (zinc finger protein 839)
- ZNRF4 (zinc and ring finger 4)
- HYAL4 (hyaluronidase 4)
- PPWD1 (peptidylprolyl isomerase domain and WD repeat containing 1)
- ZSCAN12 (zinc finger and SCAN domain containing 12)
- ZRSR2 (zinc finger CCCH-type, RNA binding motif and serine/arginine rich 2)
- KRT19P2 (keratin 19 pseudogene 2)
